Set: CPC002 HA1E 24H-az 10417808-10.0
Species: Homo sapiens
Database: Enrichr library LINCS L1000 Chem Pert
Set type: genes differentially expressed after treatment with a drug or compound
Resource: https://clue.io/

Up-regulated or higher (117):
- NRG1 (neuregulin 1)
- HDC (histidine decarboxylase)
- NPTN (neuroplastin)
- TXNRD1 (thioredoxin reductase 1)
- KLHDC8A (kelch domain containing 8A)
- ADCY9 (adenylate cyclase 9)
- PTMA (prothymosin alpha)
- CALM1 (calmodulin 1)
- CTNNAL1 (catenin alpha like 1)
- NR3C1 (nuclear receptor subfamily 3 group C member 1)
- TG (thyroglobulin)
- GMNN (geminin DNA replication inhibitor)
- IREB2 (iron responsive element binding protein 2)
- COCH (cochlin)
- MARS1 (methionyl-tRNA synthetase 1)
- REEP4 (receptor accessory protein 4)
- UGDH (UDP-glucose 6-dehydrogenase)
- KLHL26 (kelch like family member 26)
- ENPP1 (ectonucleotide pyrophosphatase/phosphodiesterase 1)
- ABHD2 (abhydrolase domain containing 2, acylglycerol lipase)
- CD24 (CD24 molecule)
- CACNA1I (calcium voltage-gated channel subunit alpha1 I)
- ATP6V0E1 (ATPase H+ transporting V0 subunit e1)
- PRPF4 (pre-mRNA splicing tri-snRNP complex factor PRPF4)
- ST8SIA3 (ST8 alpha-N-acetyl-neuraminide alpha-2,8-sialyltransferase 3)
- IL13RA1 (interleukin 13 receptor subunit alpha 1)
- ETF1 (eukaryotic translation termination factor 1)
- TAPBPL (TAP binding protein like)
- PRNP (prion protein (Kanno blood group))
- UBR7 (ubiquitin protein ligase E3 component n-recognin 7)
- MOCS2 (molybdenum cofactor synthesis 2)
- TLE4 (TLE family member 4, transcriptional corepressor)
- TJAP1 (tight junction associated protein 1)
- TOX4 (TOX high mobility group box family member 4)
- KCNF1 (potassium voltage-gated channel modifier subfamily F member 1)
- SYNRG (synergin gamma)
- YME1L1 (YME1 like 1 ATPase)
- PRX (periaxin)
- MOG (myelin oligodendrocyte glycoprotein)
- PSMB5 (proteasome 20S subunit beta 5)
- LILRA2 (leukocyte immunoglobulin like receptor A2)
- PGAM1 (phosphoglycerate mutase 1)
- RPAIN (RPA interacting protein)
- NPHS1 (NPHS1 adhesion molecule, nephrin)
- LMF2 (lipase maturation factor 2)
- NPEPL1 (aminopeptidase like 1)
- MLEC (malectin)
- CHAC1 (ChaC glutathione specific gamma-glutamylcyclotransferase 1)
- NPR1 (natriuretic peptide receptor 1)
- RREB1 (ras responsive element binding protein 1)
- ZXDC (ZXD family zinc finger C)
- HSPG2 (heparan sulfate proteoglycan 2)
- KCNJ5 (potassium inwardly rectifying channel subfamily J member 5)
- ZWILCH (zwilch kinetochore protein)
- CPSF4 (cleavage and polyadenylation specific factor 4)
- SPICE1 (spindle and centriole associated protein 1)
- IGF1R (insulin like growth factor 1 receptor)
- LIMCH1 (LIM and calponin homology domains 1)
- POU3F2 (POU class 3 homeobox 2)
- OR10J1 (olfactory receptor family 10 subfamily J member 1)
- IGKC (immunoglobulin kappa constant)
- IMPG1 (interphotoreceptor matrix proteoglycan 1)
- INTS9 (integrator complex subunit 9)
- KCND3 (potassium voltage-gated channel subfamily D member 3)
- NRCAM (neuronal cell adhesion molecule)
- MPZL1 (myelin protein zero like 1)
- CYP2E1 (cytochrome P450 family 2 subfamily E member 1)
- ST8SIA2 (ST8 alpha-N-acetyl-neuraminide alpha-2,8-sialyltransferase 2)
- AKR1A1 (aldo-keto reductase family 1 member A1)
- KDM5B (lysine demethylase 5B)
- RNMT (RNA guanine-7 methyltransferase)
- IFNAR1 (interferon alpha and beta receptor subunit 1)
- PLEKHH3 (pleckstrin homology, MyTH4 and FERM domain containing H3)
- GUF1 (GTP binding elongation factor GUF1)
- IGHMBP2 (immunoglobulin mu DNA binding protein 2)
- NASP (nuclear autoantigenic sperm protein)
- YIPF1 (Yip1 domain family member 1)
- RBKS (ribokinase)
- LSM14A (LSM14A mRNA processing body assembly factor)
- LARP1 (La ribonucleoprotein 1, translational regulator)
- TBC1D1 (TBC1 domain family member 1)
- KANSL1L (KAT8 regulatory NSL complex subunit 1 like)
- BAG3 (BAG cochaperone 3)
- BRD3OS (BRD3 opposite strand)
- PATJ (PATJ crumbs cell polarity complex component)
- MPP3 (MAGUK p55 scaffold protein 3)
- CRYGB (crystallin gamma B)
- ASPN (asporin)
- P2RY13 (purinergic receptor P2Y13)
- EI24 (EI24 autophagy associated transmembrane protein)
- PGM5 (phosphoglucomutase 5)
- CDC14B (cell division cycle 14B)
- CXCR5 (C-X-C motif chemokine receptor 5)
- KDM4A (lysine demethylase 4A)
- SNX11 (sorting nexin 11)
- ARID4B (AT-rich interaction domain 4B)
- PCNA (proliferating cell nuclear antigen)
- CLCNKB (chloride voltage-gated channel Kb)
- HUNK (hormonally up-regulated Neu-associated kinase)
- CPD (carboxypeptidase D)
- HUS1 (HUS1 checkpoint clamp component)
- HACL2 (2-hydroxyacyl-CoA lyase 2)
- ABHD4 (abhydrolase domain containing 4, N-acyl phospholipase B)
- ELOVL6 (ELOVL fatty acid elongase 6)
- WASHC3 (WASH complex subunit 3)
- FAM182B (family with sequence similarity 182 member B)
- PPIC (peptidylprolyl isomerase C)
- PLPBP (pyridoxal phosphate binding protein)
- WSB1 (WD repeat and SOCS box containing 1)
- LYST (lysosomal trafficking regulator)
- YRDC (yrdC N6-threonylcarbamoyltransferase domain containing)
- CD8B (CD8 subunit beta)
- MEAK7 (MTOR associated protein MEAK7)
- HLA-DRA (major histocompatibility complex, class II, DR alpha)
- CEP76 (centrosomal protein 76)
- CASP1 (caspase 1)
- RRAGA (Ras related GTP binding A)

Down-regulated or lower (61):
ABCD1 ADCY2 ALPK3 ARHGAP25 ATP6V1E1 BABAM2 BICD2 BLNK BLOC1S1 BNC2 C6orf62 CA5BP1 CCNF CD164 CDKN2A CEP135 CEP83 CHD7 CIB2 CLASP2 CLDN18 CLDN7 CPS1-IT1 CRLF2 CROCC
CSNK2A1 CSPG4 CTSD CYP2A7 DEPDC5 DHRS2 DNAJC4 DNAL4 DOK4 DSCR4 EHD1 EIF1AX ELK1 EVA1B EVPL FAM163A FAM53B GP2 GPATCH8 GUCY1B1 HCG4B HLA-DRA ILK JMJD6 KLF3-AS1
NEDD4L NMT1 NOS3 NTRK2 PRB1 PUM2 REX1BD RMC1 TIPARP TMED10 WDR26
